Gene list: tolazamide-4003
Species: Homo sapiens
Database: Harmonizome dataset CMAP Signatures of Differentially Expressed Genes for Small Molecules
Set type: small molecule perturbation
Association: gene-small molecule associations by differential expression of gene following small molecule perturbation
Measurement: gene expression by microarray

Increased expression (99):
- AAGAB (alpha and gamma adaptin binding protein)
- ACVR1B (activin A receptor type 1B)
- AKAP5 (A-kinase anchoring protein 5)
- ANP32A-IT1 (ANP32A intronic transcript 1)
- ASPHD1 (aspartate beta-hydroxylase domain containing 1)
- ATG10 (autophagy related 10)
- B9D1 (B9 domain containing 1)
- BCL2 (BCL2 apoptosis regulator)
- BEND5 (BEN domain containing 5)
- C11orf16 (chromosome 11 open reading frame 16)
- CACNB1 (calcium voltage-gated channel auxiliary subunit beta 1)
- CASP10 (caspase 10)
- CASP8 (caspase 8)
- CDC42 (cell division cycle 42)
- CDH6 (cadherin 6)
- CHRM5 (cholinergic receptor muscarinic 5)
- CHRNB1 (cholinergic receptor nicotinic beta 1 subunit)
- COBLL1 (cordon-bleu WH2 repeat protein like 1)
- COL3A1 (collagen type III alpha 1 chain)
- COPG2IT1 (COPG2 imprinted transcript 1)
- CXCL8 (C-X-C motif chemokine ligand 8)
- DGKE (diacylglycerol kinase epsilon)
- DNMT3A (DNA methyltransferase 3 alpha)
- DOHH (deoxyhypusine hydroxylase)
- DPY19L1P1 (DPY19L1 pseudogene 1)
- DTX2P1-UPK3BP1-PMS2P11 (DTX2P1-UPK3BP1-PMS2P11 readthrough, transcribed pseudogene)
- EGR1 (early growth response 1)
- ELF3 (E74 like ETS transcription factor 3)
- EML3 (EMAP like 3)
- EXOC7 (exocyst complex component 7)
- FAS (Fas cell surface death receptor)
- FEZ2 (fasciculation and elongation protein zeta 2)
- GBP1 (guanylate binding protein 1)
- GOSR2 (golgi SNAP receptor complex member 2)
- GSK3A (glycogen synthase kinase 3 alpha)
- HEMK1 (HemK methyltransferase 1, mitochondrial release factors N(5)-glutamine)
- HIPK3 (homeodomain interacting protein kinase 3)
- HLA-DOB (major histocompatibility complex, class II, DO beta)
- ICAM1 (intercellular adhesion molecule 1)
- IHH (Indian hedgehog signaling molecule)
- IL32 (interleukin 32)
- IL6 (interleukin 6)
- KIF1C (kinesin family member 1C)
- KLF4 (KLF transcription factor 4)
- MAGEA8 (MAGE family member A8)
- MAP1B (microtubule associated protein 1B)
- MAP7D3 (MAP7 domain containing 3)
- MDM4 (MDM4 regulator of p53)
- MEF2C (myocyte enhancer factor 2C)
- MTMR1 (myotubularin related protein 1)
- MYO15A (myosin XVA)
- NFX1 (nuclear transcription factor, X-box binding 1)
- NRF1 (nuclear respiratory factor 1)
- OAZ3 (ornithine decarboxylase antizyme 3)
- PAFAH2 (platelet activating factor acetylhydrolase 2)
- PCDH11Y (protocadherin 11 Y-linked)
- PCDH7 (protocadherin 7)
- PDE2A (phosphodiesterase 2A)
- PDGFA (platelet derived growth factor subunit A)
- PER2 (period circadian regulator 2)
- PHLDB1 (pleckstrin homology like domain family B member 1)
- PI4K2A (phosphatidylinositol 4-kinase type 2 alpha)
- PKP4 (plakophilin 4)
- PLAAT4 (phospholipase A and acyltransferase 4)
- PLCD1 (phospholipase C delta 1)
- PMEL (premelanosome protein)
- PPARD (peroxisome proliferator activated receptor delta)
- PRKCI (protein kinase C iota)
- PRKG1 (protein kinase cGMP-dependent 1)
- PTBP3 (polypyrimidine tract binding protein 3)
- PTGS2 (prostaglandin-endoperoxide synthase 2)
- PTP4A3 (protein tyrosine phosphatase 4A3)
- PTPRR (protein tyrosine phosphatase receptor type R)
- RHOBTB3 (Rho related BTB domain containing 3)
- RRP9 (ribosomal RNA processing 9, U3 small nucleolar RNA binding protein)
- SIGLEC6 (sialic acid binding Ig like lectin 6)
- SLC16A7 (solute carrier family 16 member 7)
- SLC2A1 (solute carrier family 2 member 1)
- SLC7A7 (solute carrier family 7 member 7)
- SOS2 (SOS Ras/Rho guanine nucleotide exchange factor 2)
- SOX15 (SRY-box transcription factor 15)
- SPANXC (SPANX family member C)
- SULT1A2 (sulfotransferase family 1A member 2)
- THRB (thyroid hormone receptor beta)
- TMEFF1 (transmembrane protein with EGF like and two follistatin like domains 1)
- TMEM63A (transmembrane protein 63A)
- TNFAIP3 (TNF alpha induced protein 3)
- TNFSF4 (TNF superfamily member 4)
- TREM1 (triggering receptor expressed on myeloid cells 1)
- TRPC1 (transient receptor potential cation channel subfamily C member 1)
- TRPC2 (transient receptor potential cation channel subfamily C member 2 (pseudogene))
- UTP14A (UTP14A small subunit processome component)
- VNN1 (vanin 1)
- WNK1 (WNK lysine deficient protein kinase 1)
- XYLB (xylulokinase)
- ZC2HC1C (zinc finger C2HC-type containing 1C)
- ZFPL1 (zinc finger protein like 1)
- ZMIZ2 (zinc finger MIZ-type containing 2)
- ZNF688 (zinc finger protein 688)

Decreased expression (96):
- REM1 (RRAD and GEM like GTPase 1)
- FRMPD1 (FERM and PDZ domain containing 1)
- ZNF358 (zinc finger protein 358)
- ZNF268 (zinc finger protein 268)
- PDE6B (phosphodiesterase 6B)
- FAM186A (family with sequence similarity 186 member A)
- EPN1 (epsin 1)
- CHI3L2 (chitinase 3 like 2)
- TGFBI (transforming growth factor beta induced)
- NAG18
- RGCC (regulator of cell cycle)
- BTBD8 (BTB domain containing 8)
- WDR25 (WD repeat domain 25)
- BNC1 (basonuclin zinc finger protein 1)
- PDE12 (phosphodiesterase 12)
- PLPPR1 (phospholipid phosphatase related 1)
- NID2 (nidogen 2)
- DBF4B (DBF4B-CDC7 kinase regulatory subunit)
- MXD3 (MAX dimerization protein 3)
- SLC25A21 (solute carrier family 25 member 21)
- TSNAXIP1 (translin associated factor X interacting protein 1)
- PADI1 (peptidyl arginine deiminase 1)
- WNT1 (Wnt family member 1)
- PRB3 (proline rich protein BstNI subfamily 3)
- SLC6A9 (solute carrier family 6 member 9)
- CD68 (CD68 molecule)
- COL9A3 (collagen type IX alpha 3 chain)
- EMSY (EMSY transcriptional repressor, BRCA2 interacting)
- STARD3 (StAR related lipid transfer domain containing 3)
- NIPAL2 (NIPA like domain containing 2)
- TENM4 (teneurin transmembrane protein 4)
- ZNF442 (zinc finger protein 442)
- BST1 (bone marrow stromal cell antigen 1)
- ZNF37BP (zinc finger protein 37B, pseudogene)
- ITGAL (integrin subunit alpha L)
- CLDN15 (claudin 15)
- H1-6 (H1.6 linker histone, cluster member)
- GNA14 (G protein subunit alpha 14)
- DGCR5 (DiGeorge syndrome critical region gene 5)
- SLAMF7 (SLAM family member 7)
- EXO5 (exonuclease 5)
- BMP15 (bone morphogenetic protein 15)
- SSTR4 (somatostatin receptor 4)
- H2AJ (H2A.J histone)
- LMNB1 (lamin B1)
- PSORS1C1 (psoriasis susceptibility 1 candidate 1)
- BFSP1 (beaded filament structural protein 1)
- FRS3 (fibroblast growth factor receptor substrate 3)
- CINP (cyclin dependent kinase 2 interacting protein)
- TDRKH (tudor and KH domain containing)
- KDM8 (lysine demethylase 8 (putative))
- FLVCR2 (FLVCR choline and putative heme transporter 2)
- H1-0 (H1.0 linker histone)
- SLC46A3 (solute carrier family 46 member 3)
- DEF6 (DEF6 guanine nucleotide exchange factor)
- ARHGEF1 (Rho guanine nucleotide exchange factor 1)
- IL1R1 (interleukin 1 receptor type 1)
- CEL (carboxyl ester lipase)
- IFNA17 (interferon alpha 17)
- RSPH14 (radial spoke head 14 homolog)
- MBL1P (mannose binding lectin 1, pseudogene)
- STARD5 (StAR related lipid transfer domain containing 5)
- EYA4 (EYA transcriptional coactivator and phosphatase 4)
- TRMT9B (tRNA methyltransferase 9B (putative))
- EDAR (ectodysplasin A receptor)
- TMEM212 (transmembrane protein 212)
- MN1 (MN1 proto-oncogene, transcriptional regulator)
- AFF4 (ALF transcription elongation factor 4)
- MYO1F (myosin IF)
- SNORA21 (small nucleolar RNA, H/ACA box 21)
- LYPD3 (LY6/PLAUR domain containing 3)
- OSBP2 (oxysterol binding protein 2)
- MTSS2 (MTSS I-BAR domain containing 2)
- PLBD1 (phospholipase B domain containing 1)
- TESPA1 (thymocyte expressed, positive selection associated 1)
- SPTBN2 (spectrin beta, non-erythrocytic 2)
- PTPRS (protein tyrosine phosphatase receptor type S)
- IL4R (interleukin 4 receptor)
- CPAP (centrosome assembly and centriole elongation protein)
- PDK4 (pyruvate dehydrogenase kinase 4)
- CCDC198 (coiled-coil domain containing 198)
- ENOX1 (ecto-NOX disulfide-thiol exchanger 1)
- LOC729164
- CASP5 (caspase 5)
- STIM1 (stromal interaction molecule 1)
- PRR15L (proline rich 15 like)
- SCUBE3 (signal peptide, CUB domain and EGF like domain containing 3)
- OBSCN (obscurin, cytoskeletal calmodulin and titin-interacting RhoGEF)
- H3C1 (H3 clustered histone 1)
- PAN2 (poly(A) specific ribonuclease subunit PAN2)
- CPPED1 (calcineurin like phosphoesterase domain containing 1)
- RNF126P1 (ring finger protein 126 pseudogene 1)
- MED31 (mediator complex subunit 31)
- DNM3 (dynamin 3)
- POLL (DNA polymerase lambda)
- NT5M (5',3'-nucleotidase, mitochondrial)
